# aminocaproic acid-7258

Organism: Homo sapiens
Source: Harmonizome dataset CMAP Signatures of Differentially Expressed Genes for Small Molecules
Set type: small molecule perturbation
Association: gene-small molecule associations by differential expression of gene following small molecule perturbation
Measurement: gene expression by microarray

Increased expression (93):
IL1RAPL2, RUNX3, ZNF408, CA11, TNC, MTSS2, MUC1, MAP7, KLHL22, NOTCH3, SNAPC4, ATP6V0A2, CFLAR, SFTPB, TBC1D5, CPEB1, UBQLN4, RPGRIP1L, MYRF, SKIL, PLA2G15, N4BP1, ST6GALNAC4, PTPN18, CPT1A,
UROD, CASP1, NRXN3, MYH15, HSD17B6, C22orf46P, COL6A1, WWOX, SUGCT, HABP4, ACTR3B, TRMT2A, SGSM3, MYO9B, NDUFB7, CTDSPL, KIF5C, PALM, RREB1, CAV2, ENPP4, MARS1, SZT2, UNC45A, CXCL3,
ZNF783, MGAT2, HSDL2, ALDOAP2, C9orf40, ATXN2L, NID2, DNMT3B, INSR, NF2, GSK3A, USP20, DTX2, DNPEP, CLDN11, SLC3A1, LPCAT4, PRKAR1B, MLH3, IRF1, QTMAN, VCAN, FKBP8, SLC4A4, CSHL1,
NFKBIB, GABARAPL3, TMEM231, HERC3, ZNF675, BDH1, CABIN1, NACA2, RWDD2A, SIPA1L3, ARC, SCARB1, SLC26A6, NTSR1, DSPP, CASP5, SLC9A2, MTCL2

Decreased expression (100):
- AAAS (aladin WD repeat nucleoporin)
- ACYP1 (acylphosphatase 1)
- ANKFY1 (ankyrin repeat and FYVE domain containing 1)
- AP1G2 (adaptor related protein complex 1 subunit gamma 2)
- ARB2A (ARB2 cotranscriptional regulator A)
- AUH (AU RNA binding methylglutaconyl-CoA hydratase)
- BRIP1 (BRCA1 interacting DNA helicase 1)
- BRIX1 (biogenesis of ribosomes BRX1)
- C8ORF60
- CADPS2 (calcium dependent secretion activator 2)
- CAPN5 (calpain 5)
- CLEC16A (C-type lectin domain containing 16A)
- CTAGE9 (CTAGE family member 9)
- CTNNBL1 (catenin beta like 1)
- CUL9 (cullin 9)
- DET1 (DET1 partner of COP1 E3 ubiquitin ligase)
- DHRS3 (dehydrogenase/reductase 3)
- DHX35 (DEAH-box helicase 35)
- DNAJB4 (DnaJ heat shock protein family (Hsp40) member B4)
- DTWD1 (DTW motif tRNA-uridine aminocarboxypropyltransferase 1)
- DYRK3 (dual specificity tyrosine phosphorylation regulated kinase 3)
- ELAVL2 (ELAV like RNA binding protein 2)
- ERAL1 (Era like 12S mitochondrial rRNA chaperone 1)
- ERCC5 (ERCC excision repair 5, endonuclease)
- EXOC5 (exocyst complex component 5)
- F8 (coagulation factor VIII)
- FBXL2 (F-box and leucine rich repeat protein 2)
- FBXO46 (F-box protein 46)
- GAB2 (GRB2 associated binding protein 2)
- GPHN (gephyrin)
- GUF1 (GTP binding elongation factor GUF1)
- H2AC11 (H2A clustered histone 11)
- HIRA (histone cell cycle regulator)
- HLA-J (major histocompatibility complex, class I, J (pseudogene))
- HYAL2 (hyaluronidase 2)
- IL7R (interleukin 7 receptor)
- ISL1 (ISL LIM homeobox 1)
- JCAD (junctional cadherin 5 associated)
- JUNB (JunB proto-oncogene, AP-1 transcription factor subunit)
- KPTN (kaptin, actin binding protein)
- LPAR6 (lysophosphatidic acid receptor 6)
- LRIG2 (leucine rich repeats and immunoglobulin like domains 2)
- LRRC49 (leucine rich repeat containing 49)
- MAN2B2 (mannosidase alpha class 2B member 2)
- METTL25B (methyltransferase like 25B)
- MINPP1 (multiple inositol-polyphosphate phosphatase 1)
- MPP1 (MAGUK p55 scaffold protein 1)
- MTMR11 (myotubularin related protein 11)
- MUL1 (mitochondrial E3 ubiquitin protein ligase 1)
- NAP1L3 (nucleosome assembly protein 1 like 3)
- NMB (neuromedin B)
- NME3 (NME/NM23 nucleoside diphosphate kinase 3)
- NME6 (NME/NM23 nucleoside diphosphate kinase 6)
- NRAS (NRAS proto-oncogene, GTPase)
- OSGEPL1 (O-sialoglycoprotein endopeptidase like 1)
- OTUB2 (OTU deubiquitinase, ubiquitin aldehyde binding 2)
- PALS1 (protein associated with LIN7 1, MAGUK p55 family member)
- PLA2G4A (phospholipase A2 group IVA)
- PLEKHA1 (pleckstrin homology domain containing A1)
- POLR1B (RNA polymerase I subunit B)
- PTGER2 (prostaglandin E receptor 2)
- QTRT1 (queuine tRNA-ribosyltransferase catalytic subunit 1)
- RBL1 (RB transcriptional corepressor like 1)
- RCL1 (RNA terminal phosphate cyclase like 1)
- RCOR3 (REST corepressor 3)
- RFNG (RFNG O-fucosylpeptide 3-beta-N-acetylglucosaminyltransferase)
- RNF121 (ring finger protein 121)
- RNF170 (ring finger protein 170)
- SENP2 (SUMO specific peptidase 2)
- SERINC5 (serine incorporator 5)
- SH2B3 (SH2B adaptor protein 3)
- SLC25A40 (solute carrier family 25 member 40)
- SLC2A10 (solute carrier family 2 member 10)
- SLC30A1 (solute carrier family 30 member 1)
- SLC67A1 (solute carrier family 67 member 1)
- SND1-IT1 (SND1 intronic transcript 1)
- SNX24 (sorting nexin 24)
- SOBP (sine oculis binding protein homolog)
- STARD13 (StAR related lipid transfer domain containing 13)
- TASP1 (taspase 1)
- TBC1D17 (TBC1 domain family member 17)
- TBL3 (transducin beta like 3)
- TGDS (TDP-glucose 4,6-dehydratase)
- TMEM177 (transmembrane protein 177)
- TMEM38B (transmembrane protein 38B)
- TNS2 (tensin 2)
- TOGARAM1 (TOG array regulator of axonemal microtubules 1)
- TPST1 (tyrosylprotein sulfotransferase 1)
- TRAF6 (TNF receptor associated factor 6)
- TTF2 (transcription termination factor 2)
- TTI2 (TELO2 interacting protein 2)
- TULP4 (TUB like protein 4)
- USB1 (U6 snRNA biogenesis phosphodiesterase 1)
- USPL1 (ubiquitin specific peptidase like 1)
- YEATS4 (YEATS domain containing 4)
- ZDHHC11 (zDHHC palmitoyltransferase 11)
- ZNF107 (zinc finger protein 107)
- ZNF232 (zinc finger protein 232)
- ZNF562 (zinc finger protein 562)
- ZNF862 (zinc finger protein 862)
